# ZNF677

Organism: Homo sapiens
Source: CM4AI KOLF21J CRISPRi Gene Perturbation Atlas, Harmonizome

Up-regulated genes (215):
RPP30, CGB7, SFMBT1, MSLN, DAW1, OR2A12, PCDHGB4, CD79A, PCDHGA9, UROC1, FLRT3, TRIM15, MYO16, WDR38, DIP2C, BCO1, NOC2L, CYP2E1, NBEAL2, LPO, ARID2, ABCA9, PHACTR3, ARHGEF38, PCDHA2,
SMIM28, RORC, AP4E1, ZNF749, HCK, RS1, MAGEB2, GEMIN2, PAX5, PRB3, CXCR2, OCSTAMP, DMRT1, NOX1, KCNA2, NPIPB8, CHRM4, SPEGNB, MAGEA10, SCO1, LIPC, C6orf118, SLC32A1, MRC1, PTGDR,
MDP1, RHD, EXTL1, SMIM22, SLC67A1, NFILZ, CPAP, CSF3R, CD226, ZDHHC12, JCHAIN, SHISA7, SPMAP1, OR13H1, HOGA1, LCN12, C3orf22, IFITM5, CD68, PGA4, GOLGA6L7, PSAPL1, TNNC1, CEP76, CFAP107,
CHIT1, PFKFB1, TAF9B, KLK6, KCNH3, SLC36A2, SMPX, SAMD5, CSNK2A3, LY6G6C, SERPINE2, PIGU, CCDC13, CCDC187, SMIM23, NPBWR1, BEST2, POLR2G, SERPINE3, KLHL41, ISL2, ZAP70, FCMR, MUSK, TTC16,
RSPH10B2, MS4A13, FOXN4, IRX1, TMEM86B, PRDM6, CLEC2A, CLEC7A, BLCAP, ENPP6, NPFFR1, GOLGA6C, HLA-DQB2, C3AR1, WNT16, CYFIP1, PDC, PPP1R27, RAB27B, HCST, STRC, TNFRSF13C, AMN, DPRX, FITM1,
NKX6-1, NYAP2, CEACAM20, PTGFR, TMEM125, RHOXF2, DUXA, SERTAD3, POU5F1B, OR5P2, CASP4, CNGB3, CLCA2, C1QL3, N4BP2L2, OLFM4, ZSWIM2, PTGS1, KCNE1, LRTM3, ALX1, WSB1, PPDPFL, ANGPTL8, PYDC1,
ZNF736, SERINC4, LECT2, KCNT2, NELFE, LRRN4CL, UBE2L5, TTPA, OR3A1, TMEM176A, FAIM2, OOSP3, THEMIS, NDRG1, CNTN4, SRGN, SPATA2, LRP2, DCAF8L2, ACADM, HCRT, C2CD4A, SFN, PADI6, UBL4A,
ZNF597, EBP, LBX2, CSNK2A2IP, S100Z, OAS3, HHEX, SCML4, CSRP3, AOC3, MB, A3GALT2, GPR21, NKX6-2, TACR2, STPG2, GABRB1, GALR2, EDN3, CHAD, ROM1, TTC24, RASL10A, COQ2, ZXDA,
PCK1, LGI1, CLEC18A, LELP1, CCNB3, ZNF691, KCNJ4, VMA21, BMP5, LSAMP, FZD1, NAT16, NPHS2, MAP3K19, GCSAM
